CPC002 PC3 24H-zk 93423-10.0
Homo sapiens, Enrichr library LINCS L1000 Chem Pert

Set type: genes differentially expressed after treatment with a drug or compound
Resource: https://clue.io/

Up-regulated or higher (34):
- CRAT (carnitine O-acetyltransferase)
- CCL17 (C-C motif chemokine ligand 17)
- GADD45B (growth arrest and DNA damage inducible beta)
- AURKA (aurora kinase A)
- CENPN (centromere protein N)
- AKAP13 (A-kinase anchoring protein 13)
- FOXG1 (forkhead box G1)
- CRTC3 (CREB regulated transcription coactivator 3)
- DHRS2 (dehydrogenase/reductase 2)
- GHR (growth hormone receptor)
- SMYD3 (SET and MYND domain containing 3)
- HNRNPA0 (heterogeneous nuclear ribonucleoprotein A0)
- CDKN2D (cyclin dependent kinase inhibitor 2D)
- CREB3L1 (cAMP responsive element binding protein 3 like 1)
- GRN (granulin precursor)
- FAM168A (family with sequence similarity 168 member A)
- AKR1C3 (aldo-keto reductase family 1 member C3)
- ADH5 (alcohol dehydrogenase 5 (class III), chi polypeptide)
- NALF2 (NALCN channel auxiliary factor 2)
- JPT2 (Jupiter microtubule associated homolog 2)
- DCAF11 (DDB1 and CUL4 associated factor 11)
- FLJ42627 (uncharacterized LOC645644)
- CRY2 (cryptochrome circadian regulator 2)
- AASS (aminoadipate-semialdehyde synthase)
- COPZ2 (coat protein complex I subunit zeta 2)
- BIRC2 (baculoviral IAP repeat containing 2)
- KLHL20 (kelch like family member 20)
- NOSIP (nitric oxide synthase interacting protein)
- CYLD (CYLD lysine 63 deubiquitinase)
- EPS8L2 (EPS8 signaling adaptor L2)
- VPS26C (VPS26 endosomal protein sorting factor C)
- ADAM28 (ADAM metallopeptidase domain 28)
- ARHGEF6 (Rac/Cdc42 guanine nucleotide exchange factor 6)
- AKT1 (AKT serine/threonine kinase 1)

Down-regulated or lower (8):
PVR, HBB, PPIB, CCHCR1, NRP1, ANXA2P1, HAX1, NPM1
